Organism: Mus musculus (genes given as human orthologs)
Source: ChEA3 benchmark signatures
Content: genes that go up after a single transcription factor is knocked out, knocked down or overexpressed (GEO study)

Genes (246):
AACS, ACSL1, ACTA1, ACTB, ACTG1, ADD3, ADM, AGL, AKR1B1, ANXA2, ANXA2P2, ANXA6, APLP2, APOA1, APOA2, APOC1, APOE, ARL6IP1, ARPC1A, ARPC2, ASH2L, ATP5MK, BEX1, BEX3, BMP2,
BNIP3, CALM2, CAP1, CAPN2, CCDC81, CCKBR, CCNG1, CCNI, CD63, CD99, CDH2, CER1, CFL1, CKB, CLTC, COL4A1, COL4A2, COLEC12, COX6A1, CPE, CST1, CST2, CST4, CTSV, CXCR4,
CYP26A1, DCAF6, DHCR24, DKK1, DLK1, DNAJC15, DSP, ECH1, EEF1A1, EEF1A1P9, EEF1G, EIF3I, EOMES, EPCAM, EPSTI1, ERRFI1, ETFA, FAM85A, FLRT3, FN1, FOXQ1, FST, FTH1, FTH1P5, FZD5,
FZD7, GABARAP, GAPDH, GASK1B, GATA6, GJA1, GLIPR2, GNAS, GNG5, GPR160, GSTP1, GTF2IP1, H3P6, HAS2, HIF1A, HLA-B, HLA-C, IGFBP2, IGFBP3, IGFBP5, IGFBP6, ISG15, ITGAV, KCNK12, KIT,
KRT18, KRT19, KRT8, LAMB1, LAPTM4B, LBH, LEFTY1, LEFTY2, LGALS1, LINC00261, LINC00458, LRIG3, LRRN1, MAGED1, MAGED2, MARCKS, MDK, MGST2, MRPL22, MSMO1, MT-CO1, MT-CO2, MT-ND2, MT-ND4, MTCH1,
MXRA7, MYL4, MYL6, MYL7, MYL9, NBPF11, NBPF14, NBPF15, NBPF9, NCOA4, NDUFAB1, NPC2, NPPB, NPTN, NUDT4, OST4, OTX2, P4HB, PAPSS1, PFDN5, PFN1, PGM1, PKM, PLPP1, PLSCR2,
PODXL, PRDX1, PRDX5, PRODH, PRXL2A, PSAP, PTGR1, RAB1A, RABAC1, RBM24, RHOBTB3, RNASE1, RNASEK, RNF11, RPL11, RPL12, RPL13A, RPL18AP3, RPL19, RPL21, RPL23A, RPL28, RPL3, RPL31, RPL34,
RPL41, RPL9, RPLP0, RPS11, RPS15, RPS17, RPS18, RPS19, RPS20, RPS21, RPS23, RPS27, RPS29, RPS3, RPS3A, RPS4Y1, RPS5, RPS9, RPSA, S100A10, S100A11, S100A13, S100A14, S100A16, S100A6,
SAT1, SDC4, SDCBP, SELENOT, SELENOW, SEM1, SERPINB6, SERPINE2, SHISA2, SLC2A14, SLC2A3, SLC35A3, SLC7A7, SMYD3, SPARC, SPINT2, SPOCK1, SRP14, SRPX, SSR4, STC1, TAGLN, TBCA, TCEAL9, TDRD7,
TFF1, TMBIM6, TMEM123, TMEM14B, TMSB10, TMSB4X, TNNC1, TPI1, TSPAN13, TTC3, TUBA1A, TUBA1B, TUBA1C, UBA52, UBL5, VAMP8, VAT1, VIM, YPEL5, YWHAZ, ZIC2

Experiment: SOX7 OE MOUSE GSE10809 CREEDSID GENE 1004 UP
